# ZNF148

Organism: Homo sapiens
Source: Harmonizome dataset CM4AI KOLF21J CRISPRi Gene Perturbation Atlas
Set type: gene perturbation
Association: gene-gene perturbation associations by differential expression of gene A following perturbation of gene B
Measurement: gene expression by RNA-seq

zinc finger protein 148.  (NCBI Entrez Gene Database, 7707)

Increased expression (287):
ALB, OLIG2, MANSC4, CIITA, MFAP5, GPR20, TNIP3, C11orf86, ASMT, RGL4, ADAMTSL4, B3GALT2, ZNF558, SH3RF2, PTH2, HBA1, ASB15, SLC6A4, FAM167A, ZNF503, SACK1C, HEATR9, PTX3, PLIN1, RAX,
PCDHB7, OR2B6, TM4SF20, SKOR2, TNS4, RGPD1, CSNK2A3, CHRNB3, OIT3, SERTM1, EVPL, CFAP54, PNLDC1, SPAG8, CCDC83, BTBD16, GRM2, NRSN1, TRAF1, LDHC, ETV2, KCNIP3, F2, S100A2, SPINK13,
RFX6, CRYGA, OXT, CORO6, MYO16, LGALS4, MYO1G, HSD3B7, OVCH1, HIGD1C, LOC124906010, AHNAK2, STMN4, SPRR2A, ASPNAT, TAF9B, AP1AR, BDKRB2, DOK7, ZNF441, SPATA22, ZNF705D, GATA3, CLEC6A, MCHR1,
YIPF7, GREP1, RHEX, SMIM43, CFAP299, MEIOSIN, ODAPH, CABCOCO1, TMEM275, GGTA1, ACP3, ELAPOR1, SLC7A13, TMOD4, LTB, WDR93, IZUMO1, NKX3-1, PLCXD3, DPF3, FAM153A, ARHGDIB, PDILT, NDRG1, XPNPEP2,
OR5P3, UPK3A, UPK3B, LURAP1L, GOLGA6L25, PTPRQ, CFAP52, LRRC71, PLEK2, GTSF1, SASH1, S100G, MIA, SCIMP, RSPH14, AWAT2, SLC22A25, CALCA, TUBA3D, ZACN, GABRD, PTGIR, CDHR4, RTBDN, LCN1,
CAMK2A, GOLGA6B, CLEC4G, FAM209A, TTC9B, NUPR1, EVPLL, HCK, AQP6, THTPA, CPO, DYTN, STAB1, PCDHGB4, CCDC154, ZNF132, NLRC3, EXTL1, CSTA, CST1, EFCAB5, PHYHIP, GPR119, PCDH12, LY6G6D,
LDLRAD2, CLUL1, FAIM2, RIN1, OPTC, LAMB3, GBX2, FKBP1C, TTC22, ART1, CHST5, CDH22, CD28, ILDR2, UTS2R, ITGB2, TH, EPHA5, GSTA1, SPHKAP, PENK, ADGRD1, CA5A, IDI2, HSD11B1,
NACA2, ZPLD1, CLCA1, NLRP9, FSTL5, ANGPTL3, NPAS4, GH2, PIK3C2G, SLC24A5, WFDC10A, TRPM2, PADI2, AMDHD1, OR10G3, C10orf90, LRRC38, KCTD4, KCNH1, EPN3, PTGDR, KIF4B, POU3F2, SMYD1, CD22,
COL11A2, RORC, PKLR, ICAM4, CD38, SSH1, PTEN, PWWP2A, GALNTL6, VMAC, MYO5B, PACSIN3, SCRN3, NEMP1, GNMT, GPR146, H4C13, GPC4, MAP3K2, TIMP3, GPT2, RAD21, TDRD3, CAMTA1, ENPP5,
NPTX1, CSTF3, ARHGEF12, FARP2, RAB6A, TP53INP1, RBM27, TBC1D31, NOCT, NEB, SERPINI2, ZNF678, ZNF597, TAFA1, ID4, MKI67, BICD1, ZNRF1, RGS6, USPL1, FSTL4, DDX11, UHMK1, EPM2A, MSL2,
FRAT2, EMB, ZNF433, PPFIA3, UFSP2, CNNM3, CDK14, PTPRA, ABI2, PRRC2B, ARHGAP17, ETHE1, WDR54, CD302, GUSB, TMCO4, RCN1, CUL2, GABARAP, GABRG3, N4BP1, SUMO3, DYNC1I2, LAMP2, STT3A,
CLEC2D, PAK5, CMTM1, SIGMAR1, TGFB2, GCDH, MARCHF11, RBL1, CDKL4, C3, TRAPPC8, PAQR6

Decreased expression (143):
C2orf92 ARAP1 SYCE2 USH1C HNRNPA1L3 GPR3 DNAJC27 NPR1 CASP3 ABRACL CCT2 PGAP3 LRP8 CACFD1 PLA2G6 CDC50B SPDYA LYPD1 PROS1 PLD1 SLC39A13 COX4I1 DACH1 PTPRR SLC25A20
CCDC22 SPESP1 CA4 TMEM190 REC114 BAAT NWD2 PODNL1 SHD HCST ARSD NSG2 NIBAN3 FDXACB1 TLR3 KCNAB3 LIX1 C5orf58 CPNE5 ABCC3 IQCJ BMP8A MUSK ODAD3 KLK13
RBM24 DGCR6 CTF1 CCDC78 FITM2 CD248 CD247 TICAM1 IGF1 NPIPB15 SNX31 CAGE1 ECE2 GCNT7 STAT5A HEXB ZBTB34 KDM8 GSTM4 DTX3L LAYN PGBD2 MINDY1 NOL9 TNK2
CD163L1 MRNIP COL4A5 CPTP PRORP LRPAP1 GRB10 PFDN1 SH3GL1 ENPEP ATG7 AVL9 RILP HSPG2 LTBP1 TXNDC5 E2F6 MFF CCDC71 HTR1A SPON1 SAP30L PITRM1 MASTL ZNF660
ABHD17A APPL1 SLFN12 ZNF668 NUDT15 TFR2 CHRNE RNGTT ZRANB2 TRIM23 MCRIP2 IMP3 REXO4 ZBTB22 LRRC7 ASNS CCDC15 PDLIM5 TM6SF1 NRM ST3GAL4 STEAP3 WDFY3 JMJD4 LTO1
MTA2 SNX15 NPC2 ERAP1 TRMT2A NSUN2 SRC FAM53A PLPPR2 SS18L2 TCP11L1 RFT1 CACNA1D BCAP31 SBSPON IRAK2 MED28 FZD4
